Organism: Homo sapiens
Source: Harmonizome dataset LINCS L1000 CMAP CRISPR Knockout Consensus Signatures
Set type: gene perturbation
Association: gene-gene associations by differential expression of gene A following perturbation of gene B
Measurement: gene expression by L1000 assay

Increased expression (250):
DNAJA3, CXCL14, HOXC6, CCNF, PRDX2, HAL, LIG1, TMT1A, HELLS, TFDP1, GPM6A, PLK1, LMNB1, ANXA6, BLTP2, C7, HNRNPA3, NUDT9, LRIG1, MSX1, NOTCH2NLA, LY6E, NUP93, IMPDH2, MTHFD1,
PRKCB, CD320, HNRNPA2B1, NRGN, IMPA2, LAMP5, NPY1R, CDC7, SLC35E2B, ZBTB18, CCDC47, CYP2B6, CA2, HMGB3, GOLGA8A, PIK3C2B, KIF14, ZNF160, FHOD1, SLC20A1, HNRNPD, FKBP5, HEATR1, CPS1, NTS,
NOLC1, SLC75A1, TFF3, PNN, TPBG, SMC1A, B3GNT1, NPTX1, WDTC1, MYH10, SLC43A3, GLDC, XPO7, FANCI, IGF1, SCRIB, PLIN2, ACAT2, HBB, CDKN1B, OLFM1, ATP1A1, SRRM2, ELAC2, NUP85,
POGLUT2, VPS28, MMD, HAUS2, ZW10, CPSF1, SPAG5, FBP1, HDAC6, NBPF10, FASN, GTSE1, MAFB, LCP1, DHFR, WNT5A, C9, NEMP1, MFHAS1, SORD, HADHA, HS2ST1, HNRNPA1, C4BPA, CIT,
MYBL1, ICMT, MAT2A, CYP2A6, FUS, RRAGA, IRX5, CELF1, CDCA4, HNRNPM, TSPAN3, FANCG, FUBP1, GAS1, KIFC1, CIRBP, NUP210, ESR1, GANAB, GAA, SHMT1, SLC39A6, LSM5, BRCA1, ZNF512B,
PDE2A, CXCL12, HNRNPL, ASF1B, C1orf115, SACS, HMG20B, SMARCC1, FGFR3, CALCA, TIMELESS, NSD2, USP4, DNMT1, U2AF1, MID1IP1, PRR11, POLE, CELSR2, SRSF4, SCUBE2, ADCY9, LRP4, PTCH1, RAD23B,
ATP2A2, CDK5R1, MSL1, KIF15, HOMER1, SRSF1, ARHGAP19, FBXW12, TAF15, MDN1, STOM, ANKS1A, ESPL1, FTO, SAP30, RAPGEF5, BST2, GUSB, DPYSL3, FOXJ3, NCAPD3, TROAP, SRM, UNG, ATRX,
ETS2, AP2A2, JADE1, ATF5, MAP2K1, POU5F1B, NOTCH2, MAGEA3, DNASE1L3, CDC25B, TGFB3, PCYOX1L, CASP2, MOK, SEC14L1, HECTD4, CDC45, DGKZ, LRRC41, EPRS1, MRTFB, MBD1, DDX21, ZNF721, ZFP36L1,
RBM38, NOAZFP, PDGFA, NUCKS1, BARD1, PSMD11, ATP5F1D, MSANTD2, LMO3, ARL6IP1, ADCY3, GINS1, SMARCC2, TBC1D9B, SFRP1, UGT2B15, VCL, CBS, SCD5, DUSP7, PTDSS1, ADD3, EXO1, NR2F2, SORBS3,
GRAMD1C, RNF4, CTBP1, SYNE2, AFF1, LYVE1, SLC37A4, DNMT3B, SLC25A15, LONP2, CBX5, SUCLG2, PFKFB3, DYNC1H1, BCHE, STUB1, NKTR, FGFR2, ALDOC, IPO9, SLC9A6, C8orf33, TNK2, TAOK1, ECPAS

Decreased expression (249):
HMGCS1 LTF KRT19 ALDH1A1 TM4SF1 HSPA1A PERP PEG10 SERPINB1 KRT7 TNFSF10 HLA-DQA1 GPRC5A BIK ISG20 LCN2 EGR1 SERPINB2 KRT14 INHBA CSTA ASS1 CEMIP S100A10 CCN2
S100A2 DEPP1 INPP4B NEDD9 GCNT3 PON3 COG7 POSTN ASNS PLK2 GADD45A JUNB H2BC12 CEACAM1 CFB PPP1R15A CD55 THBS2 KDELR3 CAMK2N1 LCK CRYAB LPAR6 DNAJB2 JCHAIN
C1S CXCL5 DEPTOR COCH MALL CCN3 DKK1 YPEL5 PHYH RRAS TMEM267 DSP BEX4 TAX1BP3 TPSAB1 IL18 POLDIP2 PRSS23 S100P DDIT3 CD52 APOBEC3B EMP1 VAMP8 TNFRSF12A
LBH TIPARP MUC5B CST1 ERBB3 IFI27 HPGDS NR0B1 NEU1 EHF AK1 THBS1 REG1A COL11A1 ME1 FABP7 LXN SERPINA3 FIS1 TPPP3 PHLDA2 GALNT1 KRT15 PCOLCE2 TRIM16
ETHE1 PYCARD ALDH3A1 CHI3L2 AMH SPRED2 KRT18 FST GOLT1B ZNF394 MDK GPX3 KRT6A MXRA5 KRT16 STK38L BAG2 CLCA4 IL1R2 ALOX5AP TAGLN2 TPD52L1 LMCD1 HDAC9 DRC9
FXYD3 IRF6 CD59 SMPDL3A KRT13 CD14 RBKS SORBS2 APOBEC3G TUFT1 RABAC1 CXCL8 ANXA1 KRT81 HSPA2 KRT5 ZBED2 ABLIM1 ATF3 GZMA SULT1C2 POLR2D AMIGO2 CYP17A1 RCAN2
SLPI TCEAL2 H1-2 TRIB3 VGLL4 RHOB GALC COX7A1 MVP GRN MBNL2 WFDC2 MMP10 TGM2 GLRX CXCL10 DHDDS TOX SVIL IL1RN RGS13 FUCA1 LY96 ATOX1 ABCG2
CHAC1 RELB MED21 NUAK1 SIDT1 CRIPT IDI1 SLC35A3 MSMO1 ASPN CAPG ADM TRIB2 AKR1C2 CMAHP SSR4 KLHL24 COL15A1 OPTN OGFRL1 CTSH CCNB1IP1 CSF2RA ODAM S100A14
FTH1 LRRC1 AHR ATP6V1E1 MYL12B STAM NPC2 NUPR1 GABRP MLF1 NR4A2 PPFIBP2 DCN STK26 SHTN1 ZNF277 ADAMTS1 SPINT2 SLC25A46 CCDC28A PLA2G2A DNAJB9 BUD31 SCEL CYP1B1
GPR65 H2AC6 TSPAN6 IFITM3 CLDN7 SLC38A6 HBP1 COMMD3 RIOK3 IFT20 HERC6 NR4A3 NRCAM RBM47 LGALS2 MAFF CEBPG XCL1 RHOC TWF1 TSPAN1 ABI1 ZNHIT1 HEBP2

Gene list: GRM4
glutamate receptor, metabotropic 4. L-glutamate is the major excitatory neurotransmitter in the central nervous system and activates both ionotropic and metabotropic glutamate receptors. Glutamatergic neurotransmission is involved in most aspects of normal brain function and can be perturbed in many neuropathologic conditions. The metabotropic glutamate receptors are a family of G protein-coupled receptors, that have been divided into 3 groups on the basis of sequence homology, putative signal transduction mechanisms, and pharmacologic properties. Group I includes GRM1 and GRM5 and these receptors have been shown to activate phospholipase C. Group II includes GRM2 and GRM3 while Group III includes GRM4, GRM6, GRM7 and GRM8. Group II and III receptors are linked to the inhibition of the cyclic AMP cascade but differ in their agonist selectivities. Several transcript variants encoding different isoforms have been found for this gene. [provided by RefSeq, Feb 2012] (NCBI Entrez Gene Database, 2914)
Link: https://ncbi.nlm.nih.gov/gene/2914
